Organism: Homo sapiens
Source: Harmonizome dataset NIBR DRUG-seq U2OS MoA Box Gene Expression Profiles
Set type: drug perturbation
Association: gene-drug perturbation associations by differential expression of gene following drug perturbation
Measurement: gene expression by RNA-seq

Increased expression (1):
RBP1

Set: MA-58-RR04_0.1uM
Dose=0.1uM, VU-0238429, M5 positive allosteric modulator targeting CHRM5 (Novartis, 42633508)
Link: https://pubchem.ncbi.nlm.nih.gov/compound/42633508
